# Shctrl Shctcl Organoids Bulk GSE155130 1

Organism: Homo sapiens
Source: Enrichr library RNAseq Automatic GEO Signatures Human
Set type: genes differentially expressed between conditions of a GEO RNA-seq study

Up-regulated or higher (250):
ABLIM3, ACTL6B, ADAMTSL1, ADAP1, AL078584.1, ALDH1L2, AMER3, ANKRD55, ANKS1B, ANOS1, ARHGEF6, ARX, ASIC2, ASTN1, ATCAY, ATP6V0E2, ATP8A2, ATP9A, B3GALT2, BHLHE22, BLCAP, BMERB1, BRINP2, C1QL2, C2orf72,
CA8, CACNG2, CADPS, CD200, CDH12, CDH4, CDH9, CDK5R1, CELF3, CELF5, CELF6, CHN2, CHRM2, CLVS1, CNTNAP5, CREG2, CSMD1, CTD-2554C21.2, DCLK3, DGKI, DGKK, DIPK1C, DLG2, DMRT1, DMRT3,
DMRTA1, DMRTA2, DMTN, DNM3, DPYSL3, DRD4, DTX1, EGF, ELAVL4, EMX1, EMX2, EOMES, ETS1, FAIM2, FAM107A, FBXO41, FEZF1, FEZF2, FGF13, FGF14, FGF7, FGFR3, FOXD1, FSTL5, GABRA3,
GABRG2, GAD1, GATA3, GJD2, GOLGA7B, GPR149, GPR83, GPRC5B, GRID1, GRIK2, GRIN2B, GRM3, HAP1, HAS3, HECW1, HID1, HIP1R, HSPA1A, HTRA3, INA, ISLR2, ITGA8, JAKMIP1, JMJD6, JPH3,
KCNJ5, KCNJ9, KCNMA1, KCNN1, KIF1A, KIF21B, KIF3A, KIF5C, KLHL14, LBH, LHFPL4, LHX1, LHX2, LHX5, MAPK8, MAPRE2, MAPT, MARCHF1, MARCHF11, MEIS2, MGAT4C, MIR9-1HG, MKRN3, MYT1L, NDRG4,
NDST4, NECAP1, NEURL1, NEUROD1, NEUROG1, NEUROG2, NEXMIF, NOL4, NPTXR, NR2E1, NRIP3, NRP1, NRXN1, NRXN3, NSG1, NSG2, OTP, PAK5, PAX6, PCDH1, PCDHA2, PCDHGB7, PCP4L1, PCSK1, PCSK2,
PHACTR3, PI4KA, PLCXD3, PLEKHB1, PLPPR1, PLPPR2, PLXNB3, PNOC, PREX2, PSD, PSD2, PTCHD1, PTGER3, PTPN5, PTPRN, RALYL, REEP1, RFTN1, RIMBP3B, RIPOR2, RNF112, RP11-106M3.5, RP11-536P16.5, RP11-54D18.2, RUSC2,
S1PR1, SALL3, SAMD3, SCN2A, SCN3B, SCN5A, SCRT2, SCUBE2, SEMA3D, SEMA6A, SEPTIN3, SEZ6L, SH3RF1, SHISA6, SIM1, SIX3, SLC17A9, SLC32A1, SLCO5A1, SLITRK1, SLITRK3, SNAP91, SNTG1, SORCS1, SORCS2,
SOX14, SOX4, SOX9, SPATA8, ST18, ST8SIA2, STAC2, STMN2, SULF2, SVOP, SYN1, SYT1, SYT11, SYT13, SYT16, TAFA2, TBR1, TCIM, TENM1, TFAP2C, TFCP2, THSD4, TIFAB, TLE2, TMEM158,
TMEM35A, TMOD2, TOX2, TRIM46, TSPOAP1, TUBB4A, TUFMP1, UBBP4, UNC13A, UNC5B, UNCX, VCAM1, VLDLR, VSTM2A, WNT5B, WNT7B, XPR1, XYLT1, ZNF22, ZNF283, ZNF493, ZNF536, ZNF544, ZNF697, ZNF844

Down-regulated or lower (250):
AC010980.2, AC013461.1, AC104073.1, ACY1, ADAMTS16, ADAMTS19, ADCYAP1R1, ADISSP, ADRA1D, AEBP1, AJUBA, ALCAM, ALPL, ANGPT1, ANXA6, APCDD1, ATOH1, ATOH8, ATP1A2, AXIN2, BACE2, BCL2L12, BMP5, BNC2, BOC,
C1orf115, C1QL1, C1QL4, CA14, CABYR, CACNA1G, CAVIN3, CBR1, CCDC160, CCDC80, CDCA7L, CDON, CERCAM, CERS2, CFAP300, CITED4, CLCN4, CLDN1, CLYBL, CNTN4, CNTN6, COL11A1, COL18A1, COL1A2, COL2A1,
COL6A2, COL9A1, COLGALT2, CPXM1, CRABP1, CRYGD, CSPG4, CTB-60B18.23, CTDSP1, CTSC, CYBRD1, CYP1B1, CYP26A1, CYP26C1, DBX1, DDN, DIO3, DLK1, DLL3, DMBX1, DPY19L1, EBF1, EDA, EDAR, EFCC1,
EGFR, EGR1, ELN, EMID1, EMILIN3, EML3, ENPP2, EPHA8, ERMP1, ESYT1, EVC, FAM181B, FBLN2, FBN2, FBXO2, FGFR2, FHOD1, FOXRED2, FRAS1, FSTL1, FZD10, GALNT10, GAS1, GDF6, GDF7,
GHRHR, GLIS3, GNPDA1, GOLGA6C, GOLGA8G, GPC6, GRIK4, GSTM1, GYPC, HS3ST3A1, ID1, ID2, IFITM3, IGFBP5, IGFBPL1, IKZF1, IL17RA, ILDR2, IRX1, IRX2, IRX2-DT, IRX3, IRX5, ITGA5, KIRREL2,
KLHL13, KREMEN1, LAMC1, LAMC3, LDLRAP1, LGI2, LGR4, LHFPL6, LITAF, LMO1, LRATD2, LRBA, LRRC77P, MAB21L1, MAB21L2, MADCAM1, MDGA1, MEOX1, METRN, MGST1, MMRN1, MSC, MSX1, MXRA8, N4BP3,
NECAB2, NFATC4, NKD1, NOG, NSDHL, OAS3, OLIG3, OTX1, P3H3, PAPLN, PAX3, PAX7, PCDH18, PCDH8, PDGFC, PDLIM4, PDPN, PDZRN3, PGGHG, PGM5, PIEZO2, PKNOX2, PLK2, PON2, POU3F4,
POU4F1, PPP1R14C, PRCP, PRDM12, PRDM16, PRKAR1B, PRKCG, PRR27, PRTG, PTGFRN, PYGL, RAB34, RARRES2, RBM24, RBM43, RBMS1, RDH10, RFX4, RIN3, RP11-546B8.6, RP11-686D22.3, RP11-723O4.6, RP11-77K12.1, RPL23AP42, RPL39L,
RPRML, SAMD11, SDC2, SEMA3C, SEMA5A, SFT2D3, SH3RF3, SHC1, SHISA9, SLC22A31, SLC25A13, SLC45A3, SLFN12, SNCG, SOX10, SPHK1, STAT6, SYCE1L, TAF4B, TAFA4, TCF7, TENM3, TFAP2B, TFAP2D, TLX3,
TMEM109, TMEM38B, TMEM63A, TRABD2B, TRIL, TRIP6, TRPC4, USH2A, VAMP3, VCL, VEGFC, WASF2, WNT1, WNT10B, WNT2B, WNT3, WNT5A, WWC1, WWTR1, YBX3, ZIC1, ZIC3, ZIC4, ZNF491, ZNRF3

Study: GSE155130
